Organism: Homo sapiens
Source: Enrichr library RNAseq Automatic GEO Signatures Human
Set type: genes differentially expressed between conditions of a GEO RNA-seq study

Up-regulated or higher (250):
AACS, ABHD15, AC009950.1, ACCS, ACVR2B, ADAMTS2, ADAMTSL3, AFDN, AFF3, AGT, AHI1, AHR, AHRR, ALDH2, ALG8, ANKLE2, ANKRD26, AP2A1, APLF, APOLD1, ARHGEF19, ARL10, ATP6V0A2, BBX, BCL11A,
BEND6, BORCS8, BRD3OS, CACNA2D4, CAMK2B, CAMK2D, CBX5, CCDC102B, CCDC146, CCDC191, CCDC7, CCNB1IP1, CCR6, CD180, CDK6, CFAP97, CHD3, CHD6, CHST2, CHURC1-FNTB, CIMAP1B, CLEC2D, CLECL1, CLIC2, COL27A1,
COL9A2, CPAP, CPLANE1, CRLF3, CSNK1E, CTD-3092A11.1, CYB5B, DDX27, DENND1B, DENND5B, DGKE, DGKH, DHCR24, DNAJC28, DNMT1, DYNC2I1, ECHDC2, EMP2, ENAH, ETV6, EZH2, FADS1, FASN, FBXO36, FCRLA,
FDFT1, FDPS, FHDC1, FILIP1, FNBP4, FOXH1, FOXN3, FOXP1, FRY, FSIP2, GAMT, GDF11, GFI1B, GNG7, GOLGA8A, GOLGA8J, GOLGA8N, GOLGA8R, GPRC5A, GRIP1, GRK4, HDAC9, HMGCS1, HOOK3, HOXA10,
HOXA9, HTN1, HTR1F, HTR7, HTRA3, HVCN1, IGF2BP2, IL21R, INSIG1, INSR, ISYNA1, ITPR1, ITPRIPL1, KDM2B, KIAA1328, KMO, KNOP1, LARS1, LMO7, LRP8, LRRC8C, LRRCC1, LSS, LUC7L3, MALT1,
MBNL1, MDFIC, MEF2C, MEF2D, MEIS1, MLLT6, MMAB, MPPED1, MSMO1, MTCL2, MTND4P12, MTRNR2L8, MVK, MYO18A, NAV1, NCAM1, NDN, NEDD4L, NEGR1, NEIL1, NEXN, NFATC2IP, NID1, NOL3, NR2C1,
NT5DC1, OCIAD2, OFD1, OPN3, OSBPL5, PA2G4P4, PALM2AKAP2, PANK1, PARP15, PARP8, PBX3, PCYT2, PDCD6IPP2, PDE4A, PDE7A, PDGFA, PDGFRB, PGGHG, PHKG2, PKIB, PKP4, PLCXD1, PLEKHG2, PPA1, PPM1G,
PRDM8, PRKY, PRMT2IP, PRUNE2, PTK2, PTMS, PTPN14, PTPRN2, RAB40B, RBKS, RBM6, RNF150, RNFT2, RP11-113I24.1, RP11-1264N5.1, RP11-451G4.2, RP11-632K20.7, RPP25, RTL8B, RUFY3, RUNX3, SACK1A, SATB1, SCD5, SERPINE2,
SH3YL1, SLC12A8, SLC15A2, SLC1A4, SLC23A2, SLC2A1, SLC2A4RG, SLC4A7, SLFN13, SLITRK4, SMAD3, SMC1B, SMYD3, SMYD4, SOX12, SOX4, SPIB, SQLE, ST8SIA4, TASL, TBC1D16, TBC1D32, TBC1D7, TCF4, TEX10,
TM7SF2, TMEM97, TOX, TRIM44, UPF2, UTRN, VAV2, WDR75, WHAMMP2, XYLT1, ZBTB20, ZBTB46, ZFP91-CNTF, ZMIZ2, ZMYM5, ZNF114, ZNF195, ZNF285, ZNF334, ZNF43, ZNF519, ZNF532, ZNF618, ZNF680, ZNF736

Down-regulated or lower (250):
MNDA, RNF141, AMPD3, CEACAM6, ATP6V1B2, TNFSF13, LRG1, CSF3R, FKBP1A, S100A11, MARCKS, CHURC1, KLHL9, ICAM3, LTF, TSPO, EFHD2, NAGK, IRAG1, CD274, LILRB5, EFCAB14, DHRS1, MBOAT2, SPP1,
TLNRD1, FCGR3A, ALPL, GCA, UBL3, DEFA1, LIMK2, RHBDD2, NFAM1, CD177, GNPDA1, SLCO2B1, GIMAP7, CREG1, HSPA5, METTL9, MAPKAPK3, CPVL, MMP8, BTNL8, RAB20, SERPINA1, BPI, MCEMP1, GFOD1,
FLT1, ACVRL1, STIMATE-MUSTN1, GIMAP1, FTL, GIMAP4, PGA4, HSD17B4, PRRC1, FGR, TGM2, FCER1G, TMEM79, ANXA5, CYSTM1, GLRX, ATP6V0C, FCAR, TLN2, NPC2, SPTBN1, ACTN1, MGAM, GSTO1, SNX3,
PDLIM5, RRAGD, STAT3, CCL2, SIGLEC14, SCCPDH, DNASE2, MAF, CHI3L1, S100A9, MAP2K6, BANK1, CEBPB, SIRT5, PLTP, S100P, FCGR2A, ADGRG3, ITGAM, NQO2, TUBA4A, CERT1, PADI2, ATOX1, ATP6AP2,
MOSPD2, CR1, SPARC, CTSB, MCTP1, RNF7, OLFM4, DSP, DYSF, LILRA6, PRTN3, CPEB4, PRCP, FAM89A, ATP6V0D1, FCRL1, SAMSN1, BEX3, P2RY13, LILRB2, S100A8, SLCO4C1, CPD, SIGLEC5, BLOC1S1,
RGL4, SLC31A1, ELL2, SGK1, LIN7A, IFI30, NCEH1, AIF1, CYP4F3, TMEM236, IGSF6, TSPAN2, MPC2, CD63, MARCO, PLA2G7, FFAR2, RRAGC, S100A12, CTSD, DOK3, SGSH, PDXK, MTHFS, FAR2,
CALM3, ARL8B, SORL1, GLIPR2, P2RX1, MTMR3, HM13, CEACAM3, TXNDC17, TLR4, ATP8A1, SPRED1, PRAM1, CAPZA2, FPR2, IPCEF1, BCL2A1, SEL1L, FBXO9, MS4A3, ORM1, WDFY3, FCGRT, SLC15A3, FRMD3,
PTAFR, KCNMA1, KLF2, AQP9, MAFB, MLKL, C3AR1, ABHD2, BRI3, CYBB, GBA1, DEFA1B, CD24, E2F2, RP11-435I10.4, MGAT4A, RAB11FIP2, STOM, MPO, CD300LF, NDRG4, CCDC170, CSTB, MEGF9, EMP3,
C1RL, CHMP2B, SLPI, CDA, N4BP1, CTSL, ELOB, ANKRD22, CTSS, MSRB1, BEX1, HP, CLEC1B, CYP1B1, BST1, LAPTM5, CCRL2, IL6ST, MGAT1, TBC1D2, PADI4, DEFA4, CHCHD7, SLC35F6, FKBP15,
RNF13, TSPAN14, CD68, NPL, SLC7A7, PIP4P2, VSIG4, LRRC4, ASAH1, MSRB3, RP11-206L10.2, PTPRJ, PSAP, TGFBR1, ADM, LTA4H, SDR39U1, CEACAM1, CEACAM8, SIRPA, TTLL4, AGPS, CD55, MRNIP, ANXA11

Gene list: Cord Susceptible Mll-Af4 Translocations GSE148714 2
Study: GSE148714
